Organism: Rattus norvegicus
Source: Enrichr library DrugMatrix
Set type: genes differentially expressed in rat or human cells and tissues after a compound
Resource: https://ntp.niehs.nih.gov/drugmatrix/

Up-regulated or higher (291):
Ivd, Tars1, Fmo5, As3mt, Rps3a, Asgr2, Ndufb7, Macrod1, Usp18, Apcs, Tmed9, Stap2, Rps17, Fcgrt, Dlc1, Diaph1, Mgmt, Fdft1, Tyrobp, Rcl1, Adi1, Hrg, Hacl1, Exosc4, Rps11,
Sc5d, Psat1, C9, Cyp2j3, Cyp4f6, Anapc2, Il6r, Znrf1, Pdia5, Pon1, Sult1e1, Azgp1, Puf60, Acaa1b, Naxd, Insig2, Psme1, Rps6, Pop5, Tmem121, Tst, Htra1, Hhex, Acaa2, Ltap1,
Pacc1, Pgap2, RGD1564906, Chchd3, Maob, Csnk1d, Apoc1, Tgoln2, Lamp1, Rps19, Gbe1, Myh9, Avpr1a, Sdf4, Copz1, Msrb1, Irak1, Prph, F10, Fahd2a, Sdc2, Ndufa3, Rbm8a, Cops9, RGD1565157,
Psmb3, Glyatl2, Rps8, Mif, Irf2bpl, Sult1a1, LOC679725, Nsun2, HSD3B, Pnpla2, Cp, Pon2, SULT1C1, Gcgr, Lipc, Apoa2, Kdelr1, Cyp3a23-3a1, Serpina3n, Slco2b1, Hspa13, Hsd17b10, Rnaset2, Mpnd, Spp2,
C1qc, Ppp1r3c, Inmt, Dnase1l3, Cdv3l1, Nudt4, Nit2, Gsap, Ftcd, Cnp, Rpl32, Tmem223, Mogs, Itih4, Nop9, Cd302, Pxmp4, Acadl, Dgat2, Akr7a3, Ip6k1, Ang, Fabp1, Lyve1, Cpb2,
Dhrs3, Hprt1, Helz2, Pah, Slc22a1, Cdh1, Ubl3, Mvd, Rnls, Eaf1, Isca2, Nlgn2, Pxmp2, Tcp1, Nmbr, G0s2, Nupr1, Cd14, Ammecr1l, Arg1, Eif5, Mgst1, Wbp1l, Guk1, Sertad1,
Abcb11, Sod1, Psmb4, Rbis, Ahcy, Napa, Hadhb, Dync1li2, Mgat4b, RGD1309362, Arap1, Foxa2, Wbp2, Cdip1, Ephx1, Oas1k, Yars1, Rps15, Slc38a2, Sparc, Aldh3a2, Pitpnb, Pitrm1, Naxe, C1qa,
Ddc, Immt, Decr1, Uqcrh, Eef2, Nqo1, Rab11a, Serping1, Cyp2c22, Sumo3, Osgin1, Fth1, Ctsl, Msmo1, Cyb5a, Serpina3c, Selenop, Cnn3, Eif3h, Ap2m1, Irf9, Trak1, Rpl10, Ttn, Yipf1,
Irf7, Samm50, Chka, Emc10, Rpap3, Snw1, C2, Alad, Tsku, Fbxw5, Cyp2c6, Pmpca, Retreg1, Emc3, Fads2, Nit1, Ugp2, Net1, Ei24, Hexa, Rpl6, Lypla1, Pbld1, Cmc1, Cbs,
Npc2, Mtarc2, Furin, Iars1, Srsf11, Fabp7, Lurap1l, Lamtor4, Nap1l4, Osbpl9, Psma5, Cpn1, Tmem256, Txn1, Gars1, Map2k5, Atp5mf, Dpys, Cavin3, Mrpl27, Cstb, Serpina10, Amfr, Eif4ebp1, Hspa8,
Ube2l6, Cyp3a18, Timm10b, Vegfa, Acox1, Tmem50a, Atg12, Rnase4, Cyp8b1, Serpina3m, Abca8a, Bnip3l, Echdc1, Dus1l, Mvk, Cops4, Cuta, Ehhadh, Acss2, Os9, Dnajc15, Churc1, Stbd1, Slc22a18, Rdh11,
Fam120a, Rab17, Acadvl, Apoa5, Tpt1, Cxcl12, Kmo, Ccdc126, Acsl4, Cdc50a, Sparcl1, Idi1, Acadm, Rnf130, Zfp36l1, Tnfsf12

Down-regulated or lower (309):
Tbca Hal Taldo1 Clcn1 Nipsnap1 Tubb4b Vps51 Slc38a3 Hnrnpm Gc Gls2 Glod5 Dio1 Plpp3 Cyp2c11 Alg5 Timm23 Acad8 Akap4 Fetub Cyp1a2 Cyp2e1 Fgb Faap24 Grhpr
C3 Lrp1 Sec22b Psma6 Bzw1 Ebpl Hnrnpf Nptxr Mrps5 Tmem14c Atraid Clcc1 Ppp2r1b Kynu Mbl1 Bri3 Dusp2 Cisd1 Rack1 Psmd2 Banf1 Cycs Aldh6a1 Glul Dhtkd1
Ppif Sigmar1 Mrpl17 Dram2 Slc10a1 Adipor2 Nrep RT1-Da Anp32e Gdi2 Cideb Sdhb Pdia4 Tmbim6 Gnpnat1 Akr1c14 RGD1561181 Abcc2 Lamp2 Map4k3 Atp5f1d Lman1 Otc Apoe Tram1
Rpsa Psma1 Canx Acsl1 Inhbe Nae1 Rps20 Cdk1 Ppa1 Ces1e Agxt2 Rpl12 Ak3 Ddx27 Ethe1 Atp5mc3 Fbp1 Papola Psmb7 Hao2 Ndel1 Alb Cd1d1 Plg Ssna1
Tmem176a Atp5mc2 LOC302085 Etnk1 Cth Pdia3 Ca3 Kcna2 Fkbp11 Fads1 Ppp1cc Sec11c Pecr Nubp1 Asgr1 Fgf9 Mal2 Tat Nme2 Gckr Popdc2 Adh1c Secisbp2l C5h1orf210 Khk
Atp5mc1 Echs1 Cmpk1 Acly Pgrmc2 Smad5 Pnrc2 Hsd17b6 Cbr4 G6pc1 Adtrp Atp5pb Mtss1 Prodh2 Arhgef19 Uhrf2 Hsd17b2 Gsta2 Hebp1 Tuba1b Pttg1ip Pgap6 Ibsp Dapk1 Ldhal1
Atp5f1a Haao Apoo Comt Rpl10a Slc2a2 Ppm1b Havcr1 Timm10 Tmem205 Ctsc Sec11a Yipf5 Srsf5 Skap2 Ptgr1 Icam1 Pigr Tln2 Pfdn1 Ndufb5 Csrp1 Abi1 Enpp3 Nfe2l2
Micos10 Cxcl9 Itm2c Prdx4 Fndc3b P4hb Mrpl18 Pklr Gorasp1 Gjb1 Ephx2 Pgk1 C1h19orf12 Nipsnap3a Tarbp2 Eci3 Vmp1 Hspe1 Tm4sf4 Uqcrc2 Atp5po Adora3 Slc25a25 Mrfap1 Dusp11
Lcat Gda Gnmt Rpl18 Depp1 Cyp7a1 Timm8a1 Dstn Dmgdh Hoga1 Prodh1 Asic3 Tsc22d1 Ces1c Katnbl1 Nr1h4 Selenof Hmga2 Bkgd Mrpl43 Slc25a3 Zfp354a Serpind1 Prdx1 Fah
Fem1b Rcbtb2 Pfdn5 Crem Rnf128 C4bpa C1qbp Pgrmc1 Mpc1 Pef1 Slc25a20 Ugt2b15 Apoa1 Papolb Shmt2 Stmn1 Rrp7a Acox2 Spcs3 Kansl1l Perp Sert1 Ndufb11 Tspan12 Vps29
Iah1 Sds Cyp2a2 Baat Manf Rpl23 Gstt3 Retsat Pabir1 Rraga Mrps30 Serf2 Slc37a4 Srd5a1 Cdh17 Btg2 Park7 LOC120101643 Csad Cd74 Stac3 Cdc42 Ldha Sub1 Slc31a1
Uso1 Dusp7 Npm1 Eef1b2 Slco1a1 Slc25a30 Hacd2 Serp1 Tnfrsf9 Mtch2 Ghdc Aadac Gamt Akr1d1 Tmed10 Prdx2 Slc27a2 Hnrnpa1 Lrp11 Ndufb8 Zfand6 Serpini2 Bet1 Arf4 Vtn
Swi5 Hp Peli1 RGD1565889 Smim14 Hmgcs1 Rpl39 Tmed2 Cyp51

Set: Acemetacin-2 mg/kg in Corn Oil-Rat-Liver-1d
